CPC004 HCC515 24H-epicatechin monogallate-10.0
Homo sapiens, Enrichr library LINCS L1000 Chem Pert

Set type: genes differentially expressed after treatment with a drug or compound
Resource: https://clue.io/

Up-regulated or higher (88):
- ABCB6 (ATP binding cassette subfamily B member 6 (LAN blood group))
- ABHD6 (abhydrolase domain containing 6, acylglycerol lipase)
- ACAA2 (acetyl-CoA acyltransferase 2)
- ACTL7A (actin like 7A)
- AP2S1 (adaptor related protein complex 2 subunit sigma 1)
- APMAP (adipocyte plasma membrane associated protein)
- ARHGAP19 (Rho GTPase activating protein 19)
- ARHGAP22 (Rho GTPase activating protein 22)
- ATP6V0A1 (ATPase H+ transporting V0 subunit a1)
- BAG3 (BAG cochaperone 3)
- CCDC30 (coiled-coil domain containing 30)
- CCKAR (cholecystokinin A receptor)
- CD163 (CD163 molecule)
- CDC14B (cell division cycle 14B)
- CEP76 (centrosomal protein 76)
- CPD (carboxypeptidase D)
- CPSF4 (cleavage and polyadenylation specific factor 4)
- CRBN (cereblon)
- CREB1 (cAMP responsive element binding protein 1)
- CXCR4 (C-X-C motif chemokine receptor 4)
- DBI (diazepam binding inhibitor, acyl-CoA binding protein)
- DKFZP434A062 (uncharacterized LOC26102)
- DNAAF11 (dynein axonemal assembly factor 11)
- DVL1 (dishevelled segment polarity protein 1)
- ENPP1 (ectonucleotide pyrophosphatase/phosphodiesterase 1)
- FAM234B (family with sequence similarity 234 member B)
- GCLC (glutamate-cysteine ligase catalytic subunit)
- GGCX (gamma-glutamyl carboxylase)
- GNG5 (G protein subunit gamma 5)
- HLA-DRA (major histocompatibility complex, class II, DR alpha)
- HTR5A (5-hydroxytryptamine receptor 5A)
- HUNK (hormonally up-regulated Neu-associated kinase)
- IGFALS (insulin like growth factor binding protein acid labile subunit)
- INO80B (INO80 complex subunit B)
- INTS9 (integrator complex subunit 9)
- IPO7 (importin 7)
- ITCH (itchy E3 ubiquitin protein ligase)
- ITGA2 (integrin subunit alpha 2)
- ITGA2B (integrin subunit alpha 2b)
- ITGA4 (integrin subunit alpha 4)
- ITPKC (inositol-trisphosphate 3-kinase C)
- KDM3A (lysine demethylase 3A)
- KIR3DL1 (killer cell immunoglobulin like receptor, three Ig domains and long cytoplasmic tail 1)
- LAMP2 (lysosome associated membrane protein 2)
- LOXL2 (lysyl oxidase like 2)
- MOG (myelin oligodendrocyte glycoprotein)
- MRPL24 (mitochondrial ribosomal protein L24)
- MYCBP2 (MYC binding protein 2)
- NCR1 (natural cytotoxicity triggering receptor 1)
- NOX1 (NADPH oxidase 1)
- NPR1 (natriuretic peptide receptor 1)
- NR0B2 (nuclear receptor subfamily 0 group B member 2)
- NSDHL (NAD(P) dependent 3-beta-hydroxysteroid dehydrogenase NSDHL)
- OGT (O-linked N-acetylglucosamine (GlcNAc) transferase)
- OR10J1 (olfactory receptor family 10 subfamily J member 1)
- ORC1 (origin recognition complex subunit 1)
- OSBPL7 (oxysterol binding protein like 7)
- P2RY13 (purinergic receptor P2Y13)
- PCBD1 (pterin-4 alpha-carbinolamine dehydratase 1)
- PDE4DIP (phosphodiesterase 4D interacting protein)
- PER2 (period circadian regulator 2)
- PGAM1 (phosphoglycerate mutase 1)
- PID1 (phosphotyrosine interaction domain containing 1)
- PLCE1 (phospholipase C epsilon 1)
- PNP (purine nucleoside phosphorylase)
- POLR2I (RNA polymerase II subunit I)
- PPP1R14B (protein phosphatase 1 regulatory inhibitor subunit 14B)
- PRNP (prion protein (Kanno blood group))
- PRPF18 (pre-mRNA processing factor 18)
- RB1 (RB transcriptional corepressor 1)
- RBPMS (RNA binding protein, mRNA processing factor)
- RENBP (renin binding protein)
- SOS2 (SOS Ras/Rho guanine nucleotide exchange factor 2)
- SRCAP (Snf2 related CREBBP activator protein)
- ST8SIA2 (ST8 alpha-N-acetyl-neuraminide alpha-2,8-sialyltransferase 2)
- TBC1D1 (TBC1 domain family member 1)
- TCTN1 (tectonic family member 1)
- TGFB3 (transforming growth factor beta 3)
- TGFBR2 (transforming growth factor beta receptor 2)
- TIMM44 (translocase of inner mitochondrial membrane 44)
- TMEM161A (transmembrane protein 161A)
- TXNRD1 (thioredoxin reductase 1)
- WASHC3 (WASH complex subunit 3)
- XRCC6 (X-ray repair cross complementing 6)
- YME1L1 (YME1 like 1 ATPase)
- ZBTB24 (zinc finger and BTB domain containing 24)
- ZNF407 (zinc finger protein 407)
- ZNF493 (zinc finger protein 493)

Down-regulated or lower (42):
ABCC6, ACTB, AK2, APRT, ARFRP1, ARL2BP, ARL3, ATXN2L, ATXN7L1, B3GALNT1, BABAM2, CCDC33, CCR2, CD33, CHRNG, DDX60, DEPDC5, DPYD, DRAP1, EPB41L1, F7, FNDC4, FST, FXR1, GREM2,
GUCY1B1, HBS1L, HCN2, HHEX, HLF, HPCAL4, IDH2, PLEKHJ1, PPIG, RASGRF1, RFNG, RHOV, YJU2, ZNF821, ZNF83, ZNF862, ZNF91
